# CPC012 PHH 24H-BRD-A19248578-10.0

Organism: Homo sapiens
Source: Enrichr library LINCS L1000 Chem Pert
Set type: genes differentially expressed after treatment with a drug or compound
Resource: https://clue.io/

Up-regulated or higher (14):
- RPAP1 (RNA polymerase II associated protein 1)
- CTRB2 (chymotrypsinogen B2)
- DCAF11 (DDB1 and CUL4 associated factor 11)
- ITIH4 (inter-alpha-trypsin inhibitor heavy chain 4)
- ARHGAP26 (Rho GTPase activating protein 26)
- KIF15 (kinesin family member 15)
- TBC1D1 (TBC1 domain family member 1)
- NOC2L (NOC2 like nucleolar associated transcriptional repressor)
- CD44 (CD44 molecule (IN blood group))
- BRAP (BRCA1 associated protein)
- AIPL1 (AIP like 1 HSP90 co-chaperone)
- KCND3 (potassium voltage-gated channel subfamily D member 3)
- SRSF11 (serine and arginine rich splicing factor 11)
- NFX1 (nuclear transcription factor, X-box binding 1)

Down-regulated or lower (20):
- AP3S2 (adaptor related protein complex 3 subunit sigma 2)
- APOC4 (apolipoprotein C4)
- ASGR2 (asialoglycoprotein receptor 2)
- ASPN (asporin)
- ASS1 (argininosuccinate synthase 1)
- ATP9A (ATPase phospholipid transporting 9A)
- BAD (BCL2 associated agonist of cell death)
- BCL6 (BCL6 transcription repressor)
- CCHCR1 (coiled-coil alpha-helical rod protein 1)
- CIAO3 (cytosolic iron-sulfur assembly component 3)
- DEGS1 (delta 4-desaturase, sphingolipid 1)
- DHRS2 (dehydrogenase/reductase 2)
- DICER1 (dicer 1, ribonuclease III)
- DPYD (dihydropyrimidine dehydrogenase)
- EID1 (EP300 interacting inhibitor of differentiation 1)
- FGA (fibrinogen alpha chain)
- HLA-DMA (major histocompatibility complex, class II, DM alpha)
- MAP2K4 (mitogen-activated protein kinase kinase 4)
- QTMAN (queuosine-tRNA mannosyltransferase)
- STAT5B (signal transducer and activator of transcription 5B)
